# LRFN1

Organism: Homo sapiens
Source: Harmonizome dataset CM4AI KOLF21J CRISPRi Gene Perturbation Atlas
Set type: gene perturbation
Association: gene-gene perturbation associations by differential expression of gene A following perturbation of gene B
Measurement: gene expression by RNA-seq

leucine rich repeat and fibronectin type III domain containing 1.  (NCBI Entrez Gene Database, 57622)

Increased expression (270):
MYO7B SOX14 TM4SF20 C8orf48 DUSP10 OR2AG2 SLC30A2 OPRL1 GABRA6 FAM86B2 PTGER1 PTGER4 RPL3L TMEM151A UGT1A8 PARP3 CARD16 NPAP1 FGD2 SCG2 SLC26A4 KNG1 CD19 SPAM1 OR52A5
CABP4 PDIA2 USP50 GMFG TMEM217 CFAP54 GAD2 PNLDC1 ARSH FAM161B CCDC83 SCIN NOXRED1 DSPP SPINT4 PASD1 NEUROD4 HIC1 OIT3 SHISA7 CPB1 TRIM42 GMNC MISP NAA11
CRYGN B3GNT9 DIO1 CHD5 CPLX1 CSNK2A3 NLRP3 LOC107986837 RTL9 GUCY1A1 SLURP2 MYORG NECTIN4 ZNF726 AVPR1B CXCL13 SPI1 ELOVL3 POM121L2 MLN TERB1 ODAPH CIMIP2B CIROZ IGBP1C
FAM240C CIMAP1B OOSP4A ZNF593OS RAMACL RHEX MUCL3 TENT5D H2AC1 SLC25A2 NHLH1 LY6H CLDN9 TUBA3E RHOXF2 PCDHA8 ARHGDIB SLC22A16 ZNF853 TPBGL CCDC116 FOLR1 UPK3B TSHB CLDN5
POLR2J2 GCSAM CSAG1 ASIC4 LGSN CNTFR S100B INSRR GLP2R CXCL16 CXCL11 CALCA ACTA1 CSRP3 CXCR4 HLA-DQA1 EBF2 AICDA VAX2 APOB HTR1B SIGLEC15 KLHDC8A DLX6 HS3ST6
OR9Q1 TBPL2 NR5A1 KRT17 MAGEB17 EBF4 FNDC1 CCL25 SLC32A1 C11orf91 SPATA3 RSPH10B2 MAMDC4 CD248 OR52K1 GABRB1 NOG IL40 TF P2RX6 KLK12 HK3 KCNK7 ADGRD1 RGS8
LMX1B CLEC18B ADM5 TRPM2 SYTL4 TMEM156 AMDHD1 PPP1R3G BTG4 GOLGA8Q HEPACAM CCDC177 OR52N5 GSDMC GCSAML CRTAM TMEM86A PXT1 ITGAL CYP2D6 RIBC1 GSC2 PRR15L LIMS2 ABCA10
C1orf105 CAPSL FUT3 SLC30A10 CARNS1 MAEL ESPNL CPO ZNF714 SLC25A32 HFE PRSS53 FRZB TMTC4 SERPINB9 SYNDIG1L ACP5 TSLIG3C TOP3B PXMP4 SLFN5 RPUSD4 MDGA1 DNAJB13 VSTM5
CD247 COX7A1 GRPEL1 RBX1 POLE3 TBCB TM7SF2 CALB1 RFNG PRKAR2B LOC730098 RIN3 RBFOX1 HACD1 CPLANE2 RASSF5 UQCR11 SRCIN1 ZNF442 PLEKHG4 SAMD10 DSCAML1 SORBS2 ATP7A ELAC2
GTF3A MRPS17 NPM3 ZFP14 ARHGAP8 RAG1 BMPR1B PCDHB9 EBP PEBP1 ITGA10 COX18 CD2BP2 HERC2 PPP1R3B RBBP8 RTF1 DCAF13 NDUFA5 SRD5A3 RET H2AJ TSPAN31 CDH12 PRXL2B
WFDC3 HLA-B GLP1R MGRN1 MEAK7 LOXHD1 SOX3 RC3H2 DEXI SNRPC TENM1 IGF2BP2 RBMXL1 MRPL42 MGST1 ZNF223 PXN NUDT3 CEP83 PLEKHA3

Decreased expression (132):
BCAS1 ACTRT3 EFHB VIT STAR LRRC36 LMO1 GHRL ZDHHC11B MYO7A HPGD CARMIL2 WDR93 ABHD1 MRNIP GATA4 SLC5A2 POPDC2 PKD1L1 SLC39A4 ETNPPL ACRBP HCN2 LRRC66 GLIPR1
BHMT CCNA1 CELA2A MYZAP TDRD6 MRO MYO1G MSX1 ARID5A WFDC1 HES7 SLC6A12 CPA2 KLB AGT SNX31 TMEM154 ZBTB12 KHK ARHGAP42 ELMOD1 TMEM200C MAT1A ZNRF1 NTNG2
SHISAL1 PDZK1 KCTD19 GABRG3 NRXN3 GJC1 ASL HEATR5A ECE1 KIF21B ZNF789 NCOA7 UHRF2 SNX24 RPL39L ISM1 LOC102723564 H4C6 OSGIN2 CEBPD ARHGAP25 B3GALNT1 WSCD1 SEMA4A RAB5A
MDGA2 DNAJC9 NAAA SRRM2 LAT COL12A1 INKA1 LRSAM1 PGLS KPNA1 ZFYVE9 ZNF774 DEUP1 EXOSC1 TSPAN18 CYB5R3 PLAGL1 TCIRG1 DOK3 SIT1 SMAD3 ZNF135 RCN1 PLEKHH2 LSM14A
LGI2 AIP RNF144A KDR RELCH MRM3 SNTG1 RAB15 GFUS GOLT1A PRKAR2A PKD1L3 GRB14 IRF2BP2 GLB1 NCOA6 ARMC2 FMNL1 LRRC75B TMEM200B TMEM250 ERRFI1 CHD9NB DNAJB9 TUSC3
ZNF552 DEF8 MBTPS1 SPON1 DDR2 ALOX12 PARN
